Genes Changed In R6/1 Mice Treated With AAV2/1-Elk-1 Vs AAV2/1-control GSE139847
Mus musculus, Enrichr library HDSigDB Mouse 2021

Study: GSE139847
Set type: gene signatures collected for Huntington's disease research
Resource: https://www.hdinhd.org/

Genes (38):
Agt Arhgap36 Baiap3 Calb2 Cbln1 Coch Cpne7 Dbp Dlk1 Ecel1 Gabrq Gpr101 Gpx3 Hap1 Hcrt Irs4 Lhx9 Magel2 Minar2 Ngb Nnat Npy2r Nr1d1 Peg10 Peg3
Pmch Prkcd Rasd1 Rasgrf2 Resp18 Ret Shisa6 Shisal1 Synpo2 Tmem255a Trh Vat1 Zcchc12
